Gene list: K562 DAPHNETIN 10UM 24H
Species: Homo sapiens
Database: Enrichr library Sciplex Drug Perturbation Signatures 2025
Set type: genes differentially expressed after treatment with a drug or compound
Resource: https://jaspar.elixir.no/

Up-regulated or higher (499):
PSME4, ZNF592, CAPNS1, CKAP2, PLCL1, CLIC1, HYCC1, SRSF4, DTD1, SERPINA2, CFAP44, QKI, BRD4, NFATC3, RPL10A, ACTG1, SLC7A11, RPL5, RPF2, STT3B, TPI1, DLGAP3, RPL23, TNIK, UBR3,
CD151, POGZ, RBMX, IL16, ELP4, PRKCA, SLC25A21, HOMER2, ST3GAL2, ADGRV1, ABCE1, AFF4, GMPR, GALNT5, CHCHD3, JARID2, ZFPM2, POLA1, CNTNAP2, STK24, ZMIZ1, GAPDH, AHDC1, ADAR, CDK13,
RTN4, ANKRD13D, DHCR7, METTL16, PTH2R, RAI14, PIP5K1B, CORO1C, UNC13D, RPL19, ERP29, ARHGEF6, DOCK8, RPL11, TPM3, SLMAP, ZNF609, AFF1, METAP1D, NDUFAF8, POLD3, EIF3H, JMJD1C, GNPDA1, KRIT1,
RPS9, WEE1, SAMD4A, OGT, SQSTM1, RPL15, DNAJC1, FARSB, DDX17, CNOT1, PHF20L1, RABL6, HSPA1A, RAN, ANP32A, MACO1, TPT1, CLSTN1, STMN1, ILF3, H1-2, UBL4A, HNRNPUL1, USO1, NFAT5,
GPAT3, LATS1, PABPC1, GLYR1, NEK1, NARS2, CMC4, RSF1, CNTRL, ROBO2, MAP4K5, GAPVD1, TMEM267, ANXA6, WARS1, APLP2, SMIM44, BRINP3, SRRM2, LRPPRC, EEF1A1, EIF4G1, HBZ, PHF14, MFSD2B,
BMP2K, CHEK2, SORCS1, EZR, RPLP2, MYADM, STAU2, NDUFS6, VWDE, PCM1, MND1, SET, HSP90AA1, LGALS1, SFTPA2, RHAG, RELN, HSP90B1, LBR, THOC2, ARHGAP24, FAM78A, ANK3, GINS1, EEF2,
EZH1, SAMD8, NPC1, CD44, FBXL12, UBE2V2, CLASP1, HERC2, FYN, FAM120B, ARL5A, XRCC6, PROS1, SLC25A37, GNAS, PLCB1, SPG11, XPO6, CPQ, DNAJC8, MYO18B, SIPA1L1, KIAA1958, ATP6V0E1, GPBP1L1,
KCNC3, PPIE, IGF2BP3, ANO10, CRPPA, DIPK1A, PDIA6, PTPRB, ELOVL5, MTF2, PSMB1, RNF168, TP53BP2, YIPF4, SH3BP5, STK40, MARCHF3, RPL29, RB1, TCERG1, STXBP5, WSB1, MYO3B, PKM, USP34,
DNAJC13, ZC3HAV1, PSMB4, F8, RHOA, RPS12, SSRP1, ACTN4, MTDH, PBRM1, INO80, CAPZA1, NCALD, RSL1D1, ADAM10, LMNA, ZNF100, ZDHHC14, GCDH, PHPT1, SCAMP4, ARPC2, NEMF, AGPAT5, EIF3B,
SRPK1, SERPINB6, HMGA1, SLC23A1, FLNC, ADCY8, U2SURP, RPL7A, TLK1, SLC5A3, PRRC2C, WDR62, TNPO3, SUCO, POFUT3, CENPF, AGPS, HBG2, CALR, CHSY1, SPTAN1, GDNF, TAPT1, LY6E, USP4,
ZMYND8, PRKDC, VRK3, LPIN1, LDHA, NMT1, CD47, ITPRIP, CAVIN1, PEX26, BRD2, RPL6, SSB, P4HA1, SRPK2, TTC17, SLC38A6, TRIM28, FLNA, PHF19, ARID3A, EPB41, ABCC1, SSR4, COCH,
MGAT5, FTH1, FAM89A, NABP1, KDM4C, AGAP3, VTI1A, COX8A, AAK1, SEC63, GPCPD1, BHLHE40, MAST2, ARHGAP35, RPL37A, CFAP161, IGF2R, ARIH2, AGPAT1, USP36, RBM26, PCGF5, ATP5F1A, HSPH1, ATP5MC3,
FAM91A1, CAPZB, GPS2, RHOH, INTS9, MINDY2, ZBTB45, TSPAN14, PIAS1, SLC1A5, AKAP12, DCAF6, FAM222B, BRIP1, LCLAT1, BBS4, CANX, MAML2, SAMD1, TMBIM6, SURF4, SERPINH1, CNBP, RBM33, BACH2,
ZNF124, GOLIM4, HDLBP, TBC1D14, NT5C3A, TSEN2, SLC43A3, EEF2K, PDLIM7, CST3, VRK2, CENPT, FTL, NRF1, COPE, UBTF, IGF2BP1, YWHAZ, SLC19A2, HBE1, LCOR, POLK, PSMD14, SEC31A, ENO1,
H1-10, SOD1, CCSER2, SMG7, SLC10A7, HBG1, IQGAP2, SNX29, ANXA11, DAG1, ATMIN, TMSB10, LIMS1, WASF2, HSPA5, GATAD2A, SORT1, PDE7A, NUP153, MAP1B, MIGA1, CPPED1, GPBP1, HERC1, RPL18,
ACVR1, RTN3, CALU, CPED1, RAVER1, EIF6, NACA, HNRNPU, ADH5, RAB31, NCOA3, ARHGEF12, USP3, RPS24, HDAC4, LTBP1, ARHGDIA, PFDN1, NGLY1, PTRH2, VPS54, HBA1, TRPM4, TRIM65, SLCO2B1,
ATG4B, DHX15, COL6A3, UBC, PCSK6, FANCA, RPL12, MSMO1, ATP2B1, ARL13B, NDUFB9, FASN, ALDOC, TLN1, PSMB7, USP15, CTCFL, XRCC2, RPS8, FLNB, HADHA, HSPA9, TIMP1, FAM13A, COX7A2,
RPL35A, INTS6, CEP120, CAB39, HUWE1, XRN1, ACTR1A, CDK6, CDC42BPA, ATP2A2, SOAT1, SRGN, ELOF1, PRR11, VPS13B, HDGF, TFCP2, AARS1, ST3GAL5, KIAA1328, N4BP2L2, NOP14, RAPGEF1, CAMKMT, NRM,
TFPI, MAP2K5, SEPTIN6, STRN3, ATP5IF1, SLC6A8, UBE2O, HPRT1, TOP2A, CDCP1, SYNJ2, ATP11B, UBR4, RAC2, ADNP2, RRBP1, LRRFIP1, IFNAR1, PPIB, MED13L, DYRK1A, DCHS2, G2E3, GMCL1, DENND1B,
NDUFA5, TNFRSF1B, RPL13A, MARK3, NUDT19, RYBP, PPP5C, DMD, SSBP1, CHD4, FBL, KIAA0319L, TRIM37, MAP4K3, LIN54, BSG, GNL1, DCTN1, NUP62, ZNF638, OXCT1, STAU1, FNBP4, MBD5

Down-regulated or lower (498):
RTL10, NOL9, LRRC8B, NR6A1, SIPA1L3, CBFA2T3, USP24, KLHL22, FHIT, EVL, NSD2, SUGP2, TGFB1, AGFG1, PUM1, TASOR2, SPIDR, ADNP, TNFRSF10A, SETD5, ITCH, CSTF3, ABL1, UBE4B, KIF5B,
FAM168A, KPNA6, PHACTR4, GON4L, NCOR2, PLIN4, UCK2, ELF2, SLC25A16, ATG7, RBL1, LRRC4B, STIP1, LARS1, LONP2, MECP2, KLHDC10, UBE3C, TMEM245, PTPN12, PKN2, TNPO2, PTPN7, RHOBTB3, CDK17,
NSD3, GABPB1, WAC, YME1L1, REV3L, ZBTB20, PBK, FASTKD1, DCAF10, ZNF804B, PITPNA, ADSS2, PRKCSH, ETFA, GLUL, NFATC2IP, GFPT1, HS2ST1, SASS6, ANAPC5, SCAI, BTBD7, PRKRIP1, NR3C1, MAP4,
LMBR1, CTDSPL2, NARS1, ZER1, APPBP2, GTF2IRD1, SMYD3, ADAMTSL4, EPHB6, UVRAG, BCR, PKIB, RARS1, CPSF1, KDM5A, ASH1L, FAF1, IBTK, SMARCC1, RSL24D1, DBT, TMEM44, CHD9, XYLB, USP25,
DNAJC6, FBXO34, TRIM27, UBE2K, SYNCRIP, RESF1, IP6K1, UBE2D2, TCF12, MTHFD1L, TRA2A, LRRC61, AGPAT4, KRI1, ANKRD17, RALGAPA1, ATRX, RBM4, AGO3, MGME1, SMAP2, NKTR, NUP133, IMMT, OSBPL3,
DNPEP, NIBAN1, TIAM2, SLC38A1, HP1BP3, ISG20L2, STON2, DDI2, SCFD2, ATP6V0A1, MBNL1, FBXL20, GNB1, STX5, BAZ1A, PHIP, KIF21A, PARVB, FCHSD2, PAAF1, NCAM2, ANKRD23, VWA8, ODF2, CARS1,
NF1, FERMT3, SUPT6H, NSD1, DENND4A, SNX6, TMEM131L, RAD23B, STAG2, MAP3K3, PIKFYVE, GPHRA, ZCCHC7, SREK1, MELK, CBX5, WNK1, BIRC6, COMMD10, ROCK2, LETMD1, RB1CC1, RNF24, SMC5, AP3B1,
FGF13, NR2C2, MSH2, ACBD3, BCL2L1, BCOR, RFC2, LPCAT3, OIP5, LDLRAD3, TYW1, TMEM135, MAP3K20, DCP2, CNOT10, BSDC1, REV1, GART, CENPK, DHDDS, RPS18, CAPN7, SMARCA4, PSMA1, CTBP2,
NSUN4, GSTO1, PI4KA, SHLD2, SEC11A, PLD3, NVL, EIF4B, SLC20A1, SCARB1, RBX1, NDC1, UBAC1, MLXIP, RAB6A, AGPAT3, LTN1, TMEM181, UQCC1, TFRC, CAMK2G, UBR1, NUFIP2, NALF1, CREBBP,
GRB10, SPTBN1, TMOD3, KAT6A, KTN1, ZFR, RPS29, BRAF, PTK2, LRCH3, MAPK1, ZBTB35, AFG2A, KDM2A, KIF14, SMCHD1, ANGPT1, ATXN2, DGCR2, HIP1, ATP11C, IGSF1, TOR1B, PPP2R5A, SIK3,
DDX24, MORF4L2, DIDO1, ASXL1, ATP1B3, DSTYK, PPM1E, MANBA, ATAD5, ACBD6, AP2A2, SCLT1, DRC8, ECSIT, PPM1F, VEZT, SSH2, MLLT10, VPS35, TTF2, CDC42SE2, MKLN1, CUX1, BLTP1, LRRC41,
ILRUN, AP3D1, TOM1L1, PPIG, RBBP8, SGMS1, SCD, PPIA, BOD1L1, TRPM7, CSNK2A2, ANLN, CSNK1A1, PDSS2, SAFB, TNRC6B, RCOR1, NOP58, H2AC6, MED27, P2RX1, CELF1, TGOLN2, RAD9A, MFHAS1,
PNKP, SLC6A6, TMEM165, PRRC2B, NEBL, SLC25A33, DTNBP1, PCYT1A, PLCD1, C2CD3, PARPBP, FARP2, VPS13D, CRKL, KMT2A, ANKRD28, LRP8, MARCHF6, ESRRA, RBM17, RAPGEF2, MTCL2, UBAP2L, NLRP1, SACK1A,
EPS15, COMT, DMXL2, SBNO1, TAF12, SCAF8, MTRFR, DPEP2, RNF115, BAZ1B, CFAP20DC, PHF3, AGAP1, ADGRE2, DHCR24, MACC1, LSG1, SNX1, EIF4G3, UBN2, RHEB, FCHO2, NUP54, TAF1D, EIF2B3,
YES1, MYB, STK4, NUP210, ARHGAP12, CYRIB, KHDC4, ZNF431, CBFB, CCAR1, AGO1, ADAMTS3, TFDP2, SAP130, MCU, PRPF40A, NCOA1, TNKS, GOLGA4, TMEM63B, MAP4K4, UBAP2, MIER1, WDR33, PRPF40B,
GTSE1, WWOX, LRBA, TMEM63A, SDHB, PRKCB, PKP4, FDPS, PHKB, MACF1, RNF130, SUMF1, SRBD1, PLEKHA5, CASP8AP2, INTS8, AFTPH, ATXN7, ESYT2, BICRAL, MVD, CUL5, PTPN4, CNKSR3, MAPK8,
MPC1, LCORL, ZMYM4, NUP43, FXR1, EIF5B, RICTOR, CENPC, SOS1, NLK, TPST2, ACAP2, LYRM4, PIBF1, PPP2R5C, EEF1D, VAPA, NSMCE2, ZRANB3, RPS27A, RUFY1, BLVRB, COA1, INTS6L, IMMP2L,
GSK3B, N4BP1, SOS2, HIRA, WT1, TXNIP, PITPNB, ZNF518A, PSMA5, BAZ2B, ZNF146, RAB1A, CTDSPL, MON2, EDARADD, UBE2R2, SYK, MARCHF7, TANGO6, UBP1, MAN1A2, SUPT3H, SMC1A, RCC1, IARS2,
DIP2A, SETD2, SNX9, RPS16, MYO1D, ARHGAP21, AVL9, EVI5, MOB1B, GTF2H1, LUZP1, RPL34, TJP1, INSIG1, TOP1, GNGT1, MCPH1, ANKRD12, MTFR1, MYO9A, PTP4A2, POLR1B, PPP1CB, TMEM41B, LRIF1,
ABL2, CEP57, SLC20A2, SHPRH, RNF214, PLA2G12A, ZNF215, DDIT4, PTPRS, MAP3K5, IPO7, STAT5A, RNF145, PSME3IP1, FKBP5, ECPAS, DENND1A, S100PBP, HNRNPD, TRIM33, CERT1, ARID1A, WDR7
